FASTKD1
Homo sapiens, Harmonizome dataset LINCS L1000 CMAP CRISPR Knockout Consensus Signatures

FAST kinase domains 1.  (NCBI Entrez Gene Database, 79675)

Link: https://ncbi.nlm.nih.gov/gene/79675
Set type: gene perturbation
Association: gene-gene associations by differential expression of gene A following perturbation of gene B
Measurement: gene expression by L1000 assay

Increased expression (249):
DMTF1 KCNJ16 TCTA RPS4Y1 S100P QPCT MAGEA3 EPCAM PCNA COL11A1 VDAC1 NID2 PUF60 SLC25A13 ZMYM2 NELL2 NRCAM F5 DERA UCP2 LRRN3 CPS1 TMEM243 COL4A3 FOXE1
CCNB1 TBC1D4 SORL1 PPFIBP2 UST MAGEA12 MAN1C1 SPARC SCD5 CHI3L2 RNF128 DNAJB6 VEGFA CLC SRC GPX3 CYP24A1 SORD LIPG ANOS1 PAH MAGEA4 ZBTB18 CYP4F3 BEX1
ABCG2 SLC16A4 STC1 BGN ZSCAN18 IRS1 CDH1 PMS2P5 PON3 MARCKSL1 APBA2 KRT7 ERAP2 PDZK1 PON2 ADAM22 CRISPLD2 ZNF331 PLOD2 NUSAP1 TM4SF4 SMARCA1 FMO3 TNS3 TKTL1
CROCCP2 S100A12 SLC6A1 TSHR SOHLH2 ABHD11 ISG15 VAMP1 GALC MAP1B MYBL1 IGFBP1 HNMT ALDH5A1 KRT19 AKAP9 AKT3 RHOBTB1 SLC7A7 PMP2 SLC39A4 CCDC90B FXR1 DIO1 SPRED2
BCHE LRP4 SNHG32 HACD1 PHF11 ZIC1 HTATIP2 EDNRB MARCKS PBLD MYH10 PCK1 RGS1 AUTS2 FABP7 NEBL MSMB IKBKE WFDC1 SLC16A5 LIMCH1 NTS YTHDF1 KLF9 CXCL13
N4BP2L2 RIN2 MGAM RUFY3 RHOBTB3 NSUN5P1 SLCO1B3 PDK4 POLR2J4 NSUN5 CHST2 ITGAV CSGALNACT1 SLC25A46 BRINP3 GRB14 SCN3A LCN2 CXADR ZMAT3 GNG4 PLAG1 CEMIP SLC25A15 CYP3A5
NQO2 RFTN1 NCOA4 CYBA UGT2B28 HSPA6 TCIM PDE4D FAM111A SAMD4A VWA8 PTCH1 CLNS1A DKK1 RSRP1 FGFR3 SIDT2 CYP4A11 GPRC5A WWC2 CAPN3 AP1M2 PHKA1 CD79A NOX4
ATOX1 FABP1 TMSB15A STAG3L4 COLEC11 CUTA LEF1 CYP1A2 LARP4 ADGRG1 IL6R ZKSCAN1 ADAT1 GLDC ADAM23 DMD SLC44A1 FA2H OLR1 OPHN1 BDNF FCN3 RBM34 POSTN ZC3HAV1
CNPY3 MYRF SALL1 FIS1 AEBP1 LOC105375355 ITM2C PLCB4 CYP3A4 UGCG ERBIN UPF3A BHMT ABCA1 CERK TRIM8 SLC19A2 SPOCK2 MRPL57 PLPPR1 IFT88 SEPTIN4 STC2 THSD7A HSPB8
TCF7 CTSH PMS2P3 AOPEP GATAD1 HSPH1 HHEX NR2F6 NCAM1 ANXA10 PHLDA1 AGTR1 SH3GL2 ARPC4 CAMK2N1 ANAPC13 BUD31 KCNJ15 TPTE TBC1D31 SRSF6 ZNF302 SLC23A2 PLAAT1

Decreased expression (249):
FABP4, NIBAN1, RNASE1, CRABP2, FGFBP1, KRT14, SELENOP, NPY, CRYBG1, CXCL14, CA12, GAS1, LSM5, CD320, SIRT3, RNPS1, PDE2A, S100A2, SLC6A8, EMX2, NUPR1, SPRR1A, ESR1, A2M, IGFBP6,
MAP7, GLUL, KRT5, H1-0, COL15A1, CSTA, GPATCH8, ADIRF, SLC39A6, F13A1, CDC20, FMOD, SPRR1B, KRT6B, SERPINE2, CILP, CHRDL1, DLST, ITPR1, PPL, BTG2, IGFBP2, KRT17, CLEC2B, MYH11,
PLTP, HS2ST1, RAD23B, CGRRF1, PRKAR2B, SLC7A8, APOD, TGFBR3, CA2, SERPINB5, MFAP5, SFRP1, FLNA, PLA2G2A, SYT1, MT1E, PKP1, CALML3, LAMP2, ATP1A1, GPR88, CAVIN3, GARS1, FABP5, TMEM158,
PPP1R3C, CCL13, MYB, NCK1, PLAGL1, BMERB1, MAN1A1, TMEM45A, CITED2, WFDC2, CCN5, MSX1, NOTCH2, PRSS8, PRKCB, E2F2, CD58, PIEZO1, PDLIM4, RGCC, YBX3, UBB, MBOAT2, SPINK5, EMP1,
MAX, LAMA3, THBS4, TPBG, ACKR1, TARP, HACD2, CIT, KLF4, SRRM2, CAPRIN1, LRRC40, AHCYL1, ACTB, TXNIP, KRT6A, SLC16A1, ATG5, DNAJC7, DLK1, CD164, VTCN1, SPRR2B, SERPINF1, DHRS9,
PTN, ELAPOR1, SIAH2, FGFR1, TOMM34, HOXB6, TPD52L1, IMPA2, TACC1, CAV1, SMTN, PMM2, NETO2, SPON1, LPAR1, MCOLN1, PEG10, CLIC2, CLTB, TFF3, ARTN, ACP2, CASP1, SLC15A2, CREB3L2,
CASP7, KLF5, TIMP3, ETS2, COG5, EPHB3, IFITM1, UNC13B, TNXB, TPSAB1, DHRS2, GOLPH3L, EMP3, EAF2, CSRP3, SFRP4, MCL1, SUCO, CEACAM7, PARP2, COL17A1, PRSS3, ERH, TSPYL1, MMP7,
PKP3, NRGN, PCP4, DSG3, PRDX2, ACLY, AREG, XK, REG3A, LTBP1, STRN3, PDGFD, RAB4A, TAGLN, CD200, PLD3, BCAT2, INPP5A, EIF5B, BMAL2, CAMK1, SST, PGAM1, SMAGP, SLURP1,
KLK1, MRPS15, COXFA4L2, RNF11, AMMECR1, NAGPA, KRT15, SPTSSA, DLD, SPRR3, SERPINB2, PLCB1, ACTG2, NNAT, MAGOH, MED21, MAOB, CARHSP1, HLA-F-AS1, AK1, CACNA1A, MFAP4, ZFP36L2, LYVE1, MEOX1,
CTRB2, NCKAP1L, PPP1R15A, TRAPPC3, S100A8, PDHX, CELA3A, LRP1, PPP1R1A, ACIN1, TGM1, GDE1, CCL18, CTRC, MRPL22, PDGFRL, CD34, CNIH4, CLDND1, JUNB, TIMP1, COL4A5, MARCHF8, TMEM106C
